Conditional hair tested key cells, PMC6996162 (Table2)
Homo sapiens, Enrichr library Table Mining of CRISPR Studies

Study: PMC6996162
Set type: hits from tables of published CRISPR screens

Genes (16):
OPTN, CSMD1, FZD6, CMIP, EVI5, SIK3, AMZ2, PTHLH, DIPK1A, GRM8, PTPRD, ARSG, DCLK1, TGM6, RIMBP2, SLC16A6
